Cytokine: BMP2
Organism: Homo sapiens
Source: CytoSig, expression response to cytokine treatment

Most responsive genes, best first:
1. Up: GADD45B, ID3, KCTD12, NAV2, SMAD9, ATP1B1, FBXL2, TPST1, NFKBIA, FBLN5, PLXNA2, STK38L, TWSG1, NAP1L3, GPX7, TIPARP, LBH, EOGT, GADD45A, STX7, MRAS, GSN, ENC1, MAP3K5, ANGPTL2, IL13RA1, IFNGR1, TNFSF4, BIRC2, APPL2, DUSP1, SOX4, EFEMP2, IFI6, CDK19, GEM, IVNS1ABP, AKAP12, GPD1L, RXRA, ARMCX3, MBNL2, ABAT, STK39, FOXO1, GPR137B, DIXDC1, EPAS1, ANKRD6, SOS2, ZEB2, DUSP4, BACE1, MAP3K2, RRAS, SLC38A4, IL1R1, SCARB2, DYNC1I2, JUNB, ARL4A, PCYOX1, TP53I3, FAIM, SLC7A6, TANK, MAP4K3, FERMT2, IL6ST, TCEAL1, RGS2, ZMIZ1, SMARCD3, MBD4, GALNT7, SSBP2, SAT1, UAP1, CRLF1, NFE2L2, CMPK1, TMEM168, NNT, AGL, ITM2B, ADAM10, ARHGAP5, PDLIM5, TAF13, PIK3R1, RGL1, SMPD1, BTD, CBFB, YAF2, BBS10, SAV1, TNC, FYN, PLCE1, ABCC4, STAT2, GYS1, MYCBP2, LRRC1, GALNT11, BCOR, SCRG1, UFL1, KCTD20, CSGALNACT2, TPM4, TMEM135, HACD1, PON2, SCAF11, GSE1, HMGCS1, LAMTOR3, MPZL1, BDH2, DIMT1, EHD1, CLK4, LIN7B, MN1, CHMP2B, TMEM45A, HSPB1, SERTAD2, MPC2, CRISPLD2, RIT1, MPPE1, BAZ1A, MTR, EDN1, PEX11B, LIG4, PCYT2, MYO6, IRAK4, SOAT1, STK16, ACSL1, TTC37, GNS, EDEM3, SMARCA1, EPM2AIP1, COMMD8, HMGN3, PXDC1, SLC19A2, PCTP, DSTN, RABEP2, SUPT7L, NCOA4, TPM1, RAB9A, CDC42EP4, PDE8A, TMEM87A, SLC38A2, BMPR2, KLHL24, ARHGDIB, ATP10D, NMRK1, RIOK3, CPPED1, CEP112, KDM7A, GALNS, HCFC2, HIP1, RMDN1, RCBTB2, UBL3, PTEN, TMEM59, PRDM2, RNF146, SLC16A5, GLS, ARHGEF17, EDEM2, TMEM123, ZNF654, DEPTOR, KLHL20, HACD2, HELZ, KIAA0355, BPGM, ERC1, RHOB, SNX2, GDE1, TM2D1, SLC20A1, ITPR1, SASH1, ALDH2, ZNF322, PIBF1, CCDC92, OPN3, RBMS1, SLC33A1, ACP2, TMEM41B, RNFT1, MYL6B, SCML1, NAPA, SGCB, COPS8, ADAT1, SLC25A24, MRPS28, DCTN6, NCK1, SLC38A6, MIOS, DNAJB9, CTNNB1, TMEM260, FTO, SCPEP1, RNASEL, HIVEP1, MAN2B1, DAZAP2, ITGAV, ATP2C1, HPS5, PLA2G4C, ACOX1, IFIT2, SECISBP2L, MCC, ATP6V1H, DECR1, SLC6A8, SLC25A46, EIF2B2, TRPC1, SUSD6, MSMO1, FBXW4, KAT2B, COQ10B, PFKFB3, ADPRM, NIPAL2, CYBRD1, ATP2B4, EMC2, EXOC1, ABCC1, PPCS, RBL2, DTX4, DZIP3, TRIP12, TRIM23, DENND5A, NUCB1, CLDND1, TMEM14A, HCFC1R1, CEP104, LMO7, CREG1, TAB2, SLC36A1, TMCC1, TSEN2, EZH1, NECAB3, DHCR24, SOS1, MAN2B2, SS18L1, S100A13, HSD17B11, SLC35G2, CHD9, AGPAT4, ZNF711, ZFYVE16, PIEZO1, DPYD, PLPP3, RASSF4, KLHL26, KIF13B, PSMB10, DUSP10, G0S2, DCAF6, FAM114A2, ZNF557, MAP9, GTF2H5, OSTM1, KLHL2, MYO1E, CEP70, PLEKHM2, IL17RC, FLNB, COPZ2, ARHGAP10, WWC3, UBQLN2, HSDL2, ACSL3, SPCS3, WNK1, ZMYM5, KDM6A, TRIP10, JAK1, ACTR6, PRPS1, TWF1, IDI1, KANSL1L, PYROXD1, AHCY, MEGF9, ANKRD12, DHRS7, SPHK1
2. Down: PSAT1, NETO2, HMGA1, SHMT2, XPOT, ENO2, TGIF1, ZWINT, MTHFD2, TRIB3, SPAG5, SAC3D1, PHLDA1, DUSP5, KIF4A, PDGFA, AEN, SEH1L, GAPDH, FAM216A, TPI1, AHNAK2, NSMCE4A, LRRC8D, FJX1, PDE6D, ATP8B1, CKS2, PARP8, RMI1, CTNNAL1, FOSL1, MEPCE, TOMM40, HAUS2, NUSAP1, VDAC1, TPX2, TSR1, CMAHP, TOP2A, EFNB2, TSPAN5, NOC4L, NOCT, ACTL6A, SNRNP25, NUDC, UGCG, PPP1CC, CKS1B, PIM1, DEK, EZH2, TUBA4A, CDK2, MRPL52, SF3A2, RAP2B, SOCS5, IPO5, EMC9, IER5, DDX21, SLC1A5, SAP130, NOL9, RAD23B, POP7, DLGAP5, ACP6, RAD54L, WEE1, ARL4C, PKM, ARMC1, PSD3, USP5, FAM162A, SNRPF, KIF18B, MKNK2, DDIT3, COX5A, IER3, SMAGP, RNF19B, CELSR2, VDAC2, PGK1, DENND4B, ZNF219, GPSM2, CPT1A, TK1, THRAP3, CHAC1, SACS, IMPA2, ICE1, MYO19, TCOF1, EIF2S2, CDYL, EXOSC8, PARP12, PPL, SDC4, CCNE2, DENR, TXNL4A, GMNN, LSM4, B9D2, IFRD2, POLA1, PAFAH1B3, TAF5, GINS2, ZSCAN16, MAGOHB, EIF4A3, TRIP13, GSPT1, PCK2, GTF2H3, SLC29A1, LONP1, KRT18, MTO1, RBX1, ING1, CSTF2, NPM1, ITGA7, CDC123, SOX12, SNX5, KCTD17, RPL27A, BANF1, TP53, FIP1L1, UBE2D2, ARL6IP1, AVPI1, GJC1, ICMT, TFB1M, PDK1, CENPA, ERGIC3, HK1, PTMA, CCT5, DCLRE1A, USP6NL, HPRT1, RPS11, MRGBP, MCM7, AKR1B1, CHSY1